Organism: Homo sapiens
Source: Enrichr library LINCS L1000 Chem Pert
Set type: genes differentially expressed after treatment with a drug or compound
Resource: https://clue.io/

Up-regulated or higher (20):
- ASPA (aspartoacylase)
- DSP (desmoplakin)
- CDC27 (cell division cycle 27)
- TAF7L (TATA-box binding protein associated factor 7 like)
- AASS (aminoadipate-semialdehyde synthase)
- IDH2 (isocitrate dehydrogenase (NADP(+)) 2)
- GZMH (granzyme H)
- SLC25A46 (solute carrier family 25 member 46)
- CCKBR (cholecystokinin B receptor)
- CAPZB (capping actin protein of muscle Z-line subunit beta)
- C6orf62 (chromosome 6 open reading frame 62)
- CHD3 (chromodomain helicase DNA binding protein 3)
- SQOR (sulfide quinone oxidoreductase)
- AP3S2 (adaptor related protein complex 3 subunit sigma 2)
- ELK4 (ETS transcription factor ELK4)
- FBLN2 (fibulin 2)
- DDB2 (damage specific DNA binding protein 2)
- ITSN1 (intersectin 1)
- ART3 (ADP-ribosyltransferase 3 (inactive))
- RNPS1 (RNA binding protein with serine rich domain 1)

Down-regulated or lower (21):
ABCA4 AMDHD2 ARPC2 ASPH BEX4 CTBP2 CYP2R1 DDR2 HUNK HUS1 IL1R1 ITCH LAMB1 LHCGR LOC100170939 MARS1 METTL4 NOC2L RPAP1 SYNRG ZNF132

Gene list: CPC008 A375 6H-at-csc-18 brd-k01121114-10.0
